LJP006 HT29 24H-PHA-793887-0.12
Homo sapiens, Enrichr library LINCS L1000 Chem Pert

Set type: genes differentially expressed after treatment with a drug or compound
Resource: https://clue.io/

Up-regulated or higher (50):
- ADM (adrenomedullin)
- AREG (amphiregulin)
- ATP6V1D (ATPase H+ transporting V1 subunit D)
- CAV1 (caveolin 1)
- CAV2 (caveolin 2)
- CD163 (CD163 molecule)
- CDKN1A (cyclin dependent kinase inhibitor 1A)
- CEACAM6 (CEA cell adhesion molecule 6)
- CELF2 (CUGBP Elav-like family member 2)
- CLDN3 (claudin 3)
- CLDN7 (claudin 7)
- CTSZ (cathepsin Z)
- CXCL8 (C-X-C motif chemokine ligand 8)
- DKK1 (dickkopf Wnt signaling pathway inhibitor 1)
- DUSP4 (dual specificity phosphatase 4)
- F2RL1 (F2R like trypsin receptor 1)
- FABP7 (fatty acid binding protein 7)
- GATA3 (GATA binding protein 3)
- GDF15 (growth differentiation factor 15)
- GNAS (GNAS complex locus)
- GOLGA8A (golgin A8 family member A)
- GPX3 (glutathione peroxidase 3)
- H1-2 (H1.2 linker histone, cluster member)
- H2BC12 (H2B clustered histone 12)
- H2BC12L (H2B clustered histone 12 like)
- H2BC6 (H2B clustered histone 6)
- H2BC8 (H2B clustered histone 8)
- H3C10 (H3 clustered histone 10)
- IGFBP5 (insulin like growth factor binding protein 5)
- LCN2 (lipocalin 2)
- LXN (latexin)
- MAPK1IP1L (mitogen-activated protein kinase 1 interacting protein 1 like)
- ME2 (malic enzyme 2)
- PRSS2 (serine protease 2)
- PRSS3 (serine protease 3)
- RBP1 (retinol binding protein 1)
- RNF128 (ring finger protein 128)
- RRAGD (Ras related GTP binding D)
- S100A8 (S100 calcium binding protein A8)
- SERPINB5 (serpin family B member 5)
- SH3BGRL3 (SH3 domain binding glutamate rich protein like 3)
- SOX11 (SRY-box transcription factor 11)
- STOM (stomatin)
- TFAP2B (transcription factor AP-2 beta)
- TFPI2 (tissue factor pathway inhibitor 2)
- TMSB15A (thymosin beta 15A)
- TNFRSF12A (TNF receptor superfamily member 12A)
- TPD52L1 (TPD52 like 1)
- TSPAN6 (tetraspanin 6)
- TSPYL5 (TSPY like 5)

Down-regulated or lower (22):
ADH5, AMIGO2, BST2, CA12, CDKN2A, DNAJC12, EEF1D, EIF3H, ENPP2, GAS2, H4C3, IFITM1, LOXL1, LY6E, MME, MUC5B, NAT1, NREP, RFTN1, SLC39A6, SLC7A5, VCAN
